# Cell-essential genes in RPMI-7951

Organism: Homo sapiens
Source: BioGRID ORCS
Library: Avana (CRISPRn, knockout, Cas9)
Format: Pool, negative selection
Genes scored: 17670
Analysis: CERES
Hit criterion: Score.2 (FDR) < 0.05
Study: Meyers RM (2017), PMID 29083409

To identify gene hits at an FDR < 0.05, ORCS estimated FDRs for the CERES Avana dataset using customized gold-standard positive and negative sets of genes. The custom positive set included genes essential in at least 90% of cell lines in both the CERES Avana dataset (PMID:29083409) and the 10 lines included in Bertomeu et al. (PMID:29038160). The custom negative set included genes essential in zero cell lines from one of the two datasets and in <=10% of the other dataset.

Hits (2129):
RAN, PSMB3, RPL37, ATP6V1B2, PSMA3, RRM2, SARS1, PSMD7, YRDC, PSMA1, ETF1, POLR2L, DBR1, EEF2, KPNB1, SS18L2, SNRNP200, CHEK1, PSMB4, PSMA6, ATP6V0C, DPAGT1, VPS25, HNRNPK, WEE1,
NEDD1, SRSF2, SNRPB, SNRPF, POLR2J, CDC45, PSMD14, SMU1, EIF2S1, RNPC3, CCT3, PLK1, CDK1, CHAF1B, RPL12, GINS2, RRM1, CDC123, RPL23, RACK1, SNRPD1, COPB1, DONSON, RPS13, PAFAH1B1,
TXNL4A, RPS6, ANKLE2, ATP6V1F, KIF11, CHMP6, SPC24, RPS20, POLR2I, MASTL, SBDS, RPS29, HSPE1, CDC16, TUBGCP2, WDR82, EIF4A3, FAU, RNGTT, RPL11, RPL4, RUVBL1, MED30, ANAPC4, CIAO3,
FARSB, TUBB, LONP1, ZMAT2, PHF5A, TARS1, PRELID1, SNRPA1, PSMA5, PCNA, PRPF8, DNAJC17, POLR2E, POLR2A, RPL9, SYS1, PSMD3, PPWD1, SFPQ, KIF18A, ORC6, NCAPG, VCP, DTYMK, POLR3A,
SOD1, SNRPE, CDC5L, CDK7, LRR1, CCT4, PRPF19, LSM2, WDR43, BUB3, COPA, PDRG1, NFS1, HSPA5, RPS15A, UBL5, PRPF38A, NSF, XAB2, SRSF7, BUD31, NUDT21, RABGGTB, SRSF3, HAUS1,
RPLP0, GINS1, CHMP4B, RFC3, PSMA4, ATP2A2, CDC20, LTO1, ALDOA, CDC27, SF3A1, COPB2, SF3B4, PSMA7, YARS1, RBM8A, UTP4, POLR1C, ATP6V1A, DUT, SNU13, SDE2, XRCC6, TBC1D3C, RPS11,
PRKRA, ELOB, RPL8, RUVBL2, CDC23, INTS11, PUF60, ESPL1, RPA1, RPL10A, PSMA2, TRMT112, ATP6V0B, CLTC, SNAPC1, PCBP2, TIMM10, POLR2C, TRNT1, INTS9, POLR2B, POLE2, RPL27, GPN2, AARS1,
UBE2N, UBR4, POLD3, PFDN2, RPAIN, DDB1, SEPHS2, RPS16, CPSF4, ATP6V1G1, AIRIM, ARMC7, GPN3, RPL3, PPP2R1A, BCL2L1, U2AF2, PRIM1, RPLP2, CFAP298, SF1, SF3B3, PRPF38B, CENPW, NIP7,
RFC2, DYNLRB1, HNRNPH1, ANAPC11, KARS1, ARL2, RPS9, LUC7L3, GPN1, SNRNP25, RPA2, PSMG4, USP5, CNOT3, COPS5, DCTN5, SNAPC2, COPS6, MED11, XPO1, TIMELESS, SNW1, SNAPC3, RPL7A, RBM22,
YJU2, MED8, COPG1, POLR2D, DNAJC9, SF3A2, SUPT6H, CDCA8, POLE, NEDD8, TOP2A, MVK, SF3B5, NUTF2, NDC80, RSL24D1, RBM14, PRPF31, DHX15, PSMB2, POLR3H, SNAPC5, BRF2, DDX41, SAP30BP,
RPS28, OSGEP, FBL, SEC61A1, RPL18, MTBP, MAK16, GEMIN5, NARS1, LYRM4, INTS3, HAUS6, CIAO1, TRAPPC3, CDIPT, RPL36, NELFB, TXN, SLU7, PMPCB, NUP43, NUS1, DDX49, SSU72, CHERP,
SAP18, CENPK, HAUS5, UTP15, TRRAP, SBNO1, TCP1, ATP1A1, GAPDH, PSMC3, SNRPD2, IK, EIF3E, CHMP2A, NCBP2, PHB1, GTF3A, DYNC1H1, WBP11, MMS22L, NACA, MARS1, DHDDS, LSM8, RPL32,
ECD, PMPCA, ZPR1, CDC42, ACTL6A, RPL18A, RPL19, RPL27A, TBCB, PSMD4, DHX8, PABPN1, NUP133, ERH, ALG11, WARS1, PCBP1, GGPS1, CAPZB, SMC2, CARS1, IARS1, SEPSECS, PDCD2, BANF1,
CNIH4, GINS3, WDR5, MTREX, POLR3B, POP5, TAF6, RPS24, POLR3K, CHD4, CPSF1, EIF3G, TRAPPC4, RPL13, PPP1R12A, RPS19, RPS8, RPL17, WDR74, GTF2B, HSPA9, RPL24, TNPO3, EIF3A, NHLRC2,
SMG1, MCM2, CHMP5, TTC27, RPS3A, NUF2, PSMC5, PAM16, TSR1, RCC1, SF3B1, DHX37, MCM7, HDAC3, EIF2B2, ACTR2, EEF1A1, IARS2, RAE1, RPL5, ANAPC2, SPOUT1, HSPD1, RAD21, HARS1,
CKAP5, AURKB, HEATR1, CWC22, TRAPPC8, RPL7, CTCF, U2AF1, TERF2, PDCD11, HNRNPC, NAPA, RPS3, PSMD1, RPS14, HMGCS1, RPL31, CDK9, TRAPPC1, DAD1, POLR2K, ISCU, SRP54, DDX55, PHB2,
RBM25, MCM5, DTL, VARS1, MYC, SNRPD3, CDC7, VPS41, RPL6, DYNC1I2, RPS27A, SMN2, EIF5, MDN1, CHAF1A, RPL23A, BIRC5, HNRNPU, CENPN, TBC1D3H, CFLAR, LETM1, TUT1, PSMC6, RRS1,
ALG1, NOP58, PFDN6, ZNF830, ARIH1, CDT1, CLNS1A, PTPN23, LSM7, PRMT1, RPS17, RPL14, WDR75, PSMD6, SRSF11, RABGGTA, XRN2, UBTF, KCTD10, UBC, HYOU1, TBCC, GARS1, NCBP1, EIF3B,
CCT2, ALG2, RPL35, SNRNP27, CRCP, SAE1, EP400, KIF23, SLC39A7, COPZ1, EIF1AD, SCFD1, DDX56, MTOR, ST20-MTHFS, PMF1, CDC6, RACGAP1, TINF2, NUP85, KIN, BRIX1, SPC25, ZNHIT2, NUP93,
RBBP6, VPS33A, BUB1B, EIF3I, FXN, SART3, DDX24, PELP1, SRSF1, BUD23, PSMD11, SRBD1, WDR7, TOMM22, WDR55, KCMF1, PSMG3, RPN1, WDR70, H3C15, ABCE1, NOP16, SSRP1, WDR18, TPX2,
THOC3, SYF2, GUK1, ZNF207, EPRS1, TANGO6, POLR1A, FCF1, QARS1, ELL, RPL15, CSNK2B, PSMB5, EIF3CL, GPS1, INTS7, POLR2G, PRPF6, MIS18A, RRP12, SEM1, TAF7, HSPE1-MOB4, PSMD12, MAT2A,
EIF2B3, RPL38, NAA15, UTP20, RBBP5, TAF5, TRIAP1, AURKA, THOC1, TLN1, GTF2A2, PRMT5, EXOSC8, RPS15, METTL16, SF3A3, ATP6V1E1, NCAPD2, IMP3, MED6, PSMD2, HAUS3, NOC3L, KRR1, RANGAP1,
YKT6, THOC7, NAA50, NLE1, DDX54, NXF1, NIFK, CCNH, USP36, VHL, CTDP1, NUP205, CACTIN, PAXBP1, RAD9A, SRP72, RBM39, SPCS3, GINS4, PSMB1, SNRPG, RPP21, MED17, RPS2, GSPT1,
RBMXL1, SNIP1, CDC37, GRPEL1, NOL10, RBBP4, RRN3, EFTUD2, PSMD13, CCNA2, CRNKL1, RPAP1, SNAPC4, ZBTB35, CHORDC1, ITGAV, PRELID3B, WDHD1, DDX10, URB1, DCTN6, YARS2, INTS4, CPSF3, WDR77,
CIAO2B, UFM1, VPS28, NOC4L, TBCD, HMGCR, EBNA1BP2, SACM1L, ANAPC1, AHCTF1, ALG14, RSL1D1, AQR, COPE, POLR2F, PWP2, TOP3A, SMG6, SRP14, SMC3, DDX23, RNMT, SMARCB1, MED26, NOB1,
DHX33, ZBTB11, MSTO1, UBE2I, COPS4, CIAPIN1, TONSL, NVL, BYSL, UFD1, BORA, ILF3, BRF1, ARCN1, RFC5, IPO11, INTS1, NDOR1, MCM4, SNF8, NCAPD3, PSMC2, PPP1R2, RPS12, SLC7A6OS,
RNPS1, SEC13, COPS3, SON, RPS25, TUBA1C, SUPT5H, RPA3, NUBP2, COG3, RPS18, CCT5, TRAPPC11, NPLOC4, PAK1IP1, GTPBP4, EIF3M, GBF1, PSMC1, MYH9, CLP1, DCLRE1B, IPO7, WDR3, METTL14,
FEN1, TSEN54, ARGLU1, ISY1, MED22, TRAF2, DMAP1, MVD, NOP56, POLR2H, MAD2L2, PRPF4, ARF4, NUP160, SUPT16H, CSTF3, UPF2, RPP30, FOXD4, ECT2, AFG2B, MFAP1, NSMCE3, DNAJA3, SEH1L,
TTI2, PTK2, DDX42, FARSA, PES1, WDR73, CCT8, AFG3L2, EIF3D, PKMYT1, ILF2, PREB, DARS1, MCM6, ESS2, EIF4A1, GPX4, URI1, RMP64, NDUFAB1, FNTB, RIOK2, CENATAC, TTI1, CSE1L,
RPN2, EXOSC6, EIF6, PRPF3, TICRR, VPS13D, USPL1, EWSR1, KANSL3, RPS23, TYMS, TSG101, SNRNP35, NOL6, PYROXD1, RBBP8, FAM25G, NRF1, PSMB7, NRDE2, THOC5, CRKL, TMED2, IMP4, DDX47,
C19orf25, NUP88, MED9, PKM, EXOSC4, RPL26, INTS5, CSTF1, UBE2D3, NUP98, NAT10, RPL37A, WNK1, VPS18, AK6, VMP1, NSMCE1, VIRMA, CHCHD4, IPO13, TPR, CPSF2, RPS5, YEATS4, FERMT2,
NAE1, DNM2, DHPS, EIF3H, POLD1, PPIL4, NUP214, RPL34, RPP40, MNAT1, TAF1C, BRD4, NOL9, DNAAF10, FMC1-LUC7L2, POLR1F, NSA2, PPP4C, CCNK, PSMB6, SMC4, KRI1, EIF4G2, PPP1R8, PPP6C,
EIF2B1, BMS1, GTF2E1, INTS6, SNRNP70, GEMIN6, UTP3, UBE2L3, ELAC2, CPSF6, RPLP1, GMPPB, ZMAT5, MCM3AP, UPF1, BANP, RPAP2, ANAPC5, CDC73, RBM48, PPA1, TBCA, KAT8, MED18, TOMM40,
SRRM1, EEF1G, NELFA, TSPYL5, CMPK1, DDX20, UBA3, MCL1, EIF2B4, SETD1A, PABPC1, WDR12, RAD51D, RPS27, EXOSC3, ALYREF, SF3B2, COPS8, NUP107, NOP9, SNRPC, TXNRD1, PSTK, HNRNPM, NUP155,
LSG1, NMD3, CENPC, VMA22, HINFP, SHQ1, NOP2, DDOST, TUBGCP4, EXOSC10, SMG5, U2SURP, TTC1, LSM6, STX5, CCND1, SNUPN, SMNDC1, RAD51, DCTN2, AKIRIN2, RPS7, TARDBP, NOP14, SYMPK,
THG1L, ELP5, RBM17, RBM28, SRP68, EIF4E, ZSCAN20, NUBP1, INTS2, POLR3F, PLRG1, CMTR1, PIK3C3, CHMP7, PPP1R10, RBM19, HAUS4, SCAP, POLA2, RPSA, GFER, STX18, XRCC3, EXOSC2, TELO2,
PPP1R11, PGAM1, EEFSEC, PTPA, PPAN, USP8, SUPV3L1, PI4KA, CUL1, NOP10, ACTR6, UBE2M, GNL2, MRTO4, PCF11, SUGP1, TRAPPC5, PRC1, UBA2, BARD1, DOCK7, ABCF1, DDX18, PHAX, SRP19,
THAP1, POLD2, GTF3C2, TRAIP, PMVK, RTF2, DHFR, DHX9, RNF4, ORC1, HYPK, TUBG1, UBAP1, SRP9, SGO1, SMC5, TTK, CDCA5, NUDC, RIOK1, EIF3F, ZCRB1, POLR1B, LARS1, YJU2B,
ARPC3, CCNB1, CCDC86, LSM3, PAF1, MRGBP, PPP1R7, TUBGCP3, TMED7, NUP62, UBA52, CENPH, H2BC11, NOL12, INCENP, TAF8, BRAT1, SGF29, APC, YPEL5, COX7C, MMS19, SLC39A10, DNM1L, SRCAP,
ATR, RGPD6, SRFBP1, PPARGC1B, METAP2, ICE1, FGF10, H3C13, CDK11A, ATP5F1B, HNRNPL, TBL3, INTS12, CTR9, EXOSC7, ESF1, ROMO1, RRP1, MLST8, EXOSC1, CSNK1A1, TMA16, NAPG, RFT1, MIS18BP1,
NHP2, GEMIN4, GTF2H1, VMA12, POLR3E, CDK2, TERF1, PCID2, TOE1, RTCB, XPO5, MEPCE, H2AC20, RNF31, PSMD8, ZNF559, ZNF574, ENO1, E4F1, BRCA1, TMEM258, GTF2F2, ELP3, EPN3, HAMP,
POLR3C, NUP153, SPRTN, VPS29, NCAPG2, EFL1, ACTR10, TUBGCP5, PWP1, GNB1L, PPIL2, GRWD1, PCYT1A, NFYC, ADAT2, SRRM2, AAMP, ZC3H18, TOPBP1, TP53RK, RAD17, MIS12, CHCHD1, BOP1, CNOT2,
CCAR1, MCM3, TUBGCP6, DLG1, TTC4, METTL3, ACIN1, ANAPC15, PSMG2, GTF2H4, RCL1, UTP11, GLRX5, LCMT1, TPT1, SENP6, DDX59, MFN2, RMND5A, SEC16A, SRRT, TAF10, TFIP11, SKA3, DDX6,
MRPS23, SPCS2, ZC3H8, XRCC5, PGS1, MED1, RAD51C, FBXW11, AQP7, RPF2, GTF2E2, MED7, TRMT5, SKP1, DDX51, MARS2, MED4, CEP192, SKIC8, MED20, AFG2A, FAM86B1, RPL17-C18orf32, SFSWAP, FIP1L1,
ST20, NPEPPS, MRPL57, ILK, TUBA1B, CCT6A, DIS3, PFDN1, GLE1, CENPT, MPHOSPH10, BRCA2, IPO9, EIF2B5, DPH3, UFL1, TRPM7, COPS2, TIPIN, RNF40, MED21, NFYB, AHCY, KANSL2, FAM32A,
EMC3, DSN1, NOL11, PRPF40A, MRPL43, MRPL21, PSMG1, KAT5, MAD2L1, GOSR2, ACTB, TSEN2, HAUS8, UTP23, UTP18, NUP54, UBA5, NOL8, RMI1, RANBP2, DICER1, NAA25, CLSPN, TIMM23, CUL2,
PELO, RINT1, ZNF407, TGS1, UBIAD1, DDX27, RPL28, NOLC1, H2BC4, MOCS3, ATP6V1C1, STRAP, SPDL1, SMARCE1, MYBBP1A, POLR1H, CEBPZ, SPTSSA, CCDC59, GTF2A1, CHMP3, MRPL10, PSMC4, JAZF1, VPS35,
MCMBP, SNRNP40, HSCB, RPL7L1, SART1, TARS2, ZNHIT3, CNOT1, PPP2CA, SLC35B1, MRPL38, NCAPH, C19orf53, RPAP3, FBXO5, CDC26, USP7, GTF3C6, RRP7A, MED28, RPTOR, SF3B6, RSRC2, PRKRIP1, MRPS21,
LSM4, NOP53, NCAPH2, EXOSC5, CTNNBL1, ORC5, PPIE, GJA3, SEC61G, XRN1, VPS51, NRBP1, ANAPC13, PDPK1, PDAP1, COASY, INTS14, ISCA2, CYB5R4, PISD, EXOSC9, PSME1, TOP1, TXNL4B, SURF6,
UQCRH, CFAP20, GTF3C1, BRD2, MRPL41, ATP5ME, KDSR, ATP6V1D, NSMCE2, MRPL33, ATP5F1D, INO80, COX17, TIMM9, RPL36AL, ZNG1B, ATP6V1H, ASPM, LTV1, INTS8, DNAJC8, NBPF11, NDUFS5, TSEN34, TAMM41,
NBAS, WDR46, TIMM44, MED29, VRK1, DDX19A, DOLK, MRPL53, LAMTOR3, TAF2, CDC40, PFDN5, H2BC6, H2BC13, PXN, XRCC2, TSFM, ANKRD20A2P, DDX21, SMC6, EEF2KMT, ZNF382, POTEG, PLA2G10, PDCD7,
LAMTOR2, LSM5, TPI1, RRP15, ABCG1, PI4KB, BCLAF1, KRABD5, SIN3A, PNKP, ZW10, ELP1, MBTPS1, PTPMT1, TIPARP, NOM1, MRPL12, DENR, INTS15, SUGT1, UTP25, CTPS1, RPL30, CCT7, PDS5A,
SUMO2, TIPRL, OR7D4, ARPC4, NCKAP1, RAC1, C3orf38, HMGN2, DHX36, ZBTB17, NUDT4, REV3L, ACTR8, NDUFAF8, CENPE, PNN, CNOT9, GGTLC2, FTSJ3, DDX11, LRRC37A3, TMED8, MKNK1, MRPL27, GOLGA6A,
GTF2H2C, ELP6, AGAP6, PPRC1, RARS1, KDM8, TOMM20, ARFRP1, GNL3, TEX10, OR2T3, CWC27, RUMY2, RNASEK, ZCCHC9, POP1, EIF4B, POLR3D, MED31, ARRB1, PPP4R2, COG2, RTF1, PYM1, CFDP1,
NPAT, MRPS34, C1QTNF4, ERCC2, PRDX1, NDUFB8, ASB4, TICAM2, RNF14, MED27, LIN9, CDAN1, KTI12, DIMT1, BNIP1, ATP5MF, HARS2, OR1J1, EAF1, NKAPD1, NAA20, KATNB1, ZNF638, RPP14, SRPRB,
GAK, DHX16, MON2, HECTD1, MOG, ANAPC10, SOD2, TIMM29, DCTN4, UBR5, GET3, TSLIG1, CYC1, SRF, URB2, BDP1, NSL1, FDXR, NBPF3, ING3, PTTG1, LAMTOR4, EEF1B2, CDK4, GRB2,
ACTR1A, THAP11, MZT1, EXOC4, H2AC13, UBE2C, INTS10, PNPT1, MRPL4, COG4, TPP2, SRSF10, LCE1C, ZNF492, SDAD1, TEN1, NPIPA1, SNRPB2, NDUFAF7, HOXC10, SERBP1, NFATC2IP, RBM42, TUBB8, RHOQ,
MAP3K7, VCL, RTRAF, NBEAL1, EXOC3, CLCC1, C9orf78, CCDC174, TAF1D, ICE2, WTAP, MARCHF5, POLR1E, NAF1, H2AC18, NASP, TIMM13, NOPCHAP1, SLC25A3, MSL1, PRPF18, YY1, RPL41, STRN, EFR3A,
MRPS16, HEATR3, NFRKB, KIF14, TFAP2C, YEATS2, ARGFX, GTF3C5, H2AC4, TCOF1, DCTN3, HGS, PRRC2A, NDUFA2, NOC2L, MTPAP, RAB7A, COX5B, AGAP5, HIRA, KLC2, RNF20, ITGB5, MED10, ATP5F1A,
EXOC5, EEF1E1, OR7A10, CINP, WDR25, KRTAP5-7, TIMM22, CFD, EXOC8, GPHRA, ATP5F1E, PFN1, ELOVL1, UQCRC2, CTDNEP1, DPH6, RBX1, EIF4G1, DDX52, SRPRA, NDUFA8, VPS36, SPATA31A6, CTU2, SUPT4H1,
TAF12, RPL29, PC, ELMO2, ANKRD11, TADA2A, LENG8, RPS19BP1, UBE2H, TACC3, IFITM3, TNNT2, RBAK-RBAKDN, POLG2, NDUFB3, LSM11, WDR24, ATP5F1C, SASS6, COG1, ZNF254, CWF19L2, DPH2, BIRC6, DNLZ,
YAE1, MRPL15, WAC, CHMP1A, MRPL39, PPM1E, TBCE, WDR33, MRPL16, HSP90B1, GTF2H2, RPS21, NDUFB4, THOC6, SEPHS1, NAA35, UBE2Z, NUP58, ZEB2, PPP1CB, ZFC3H1, GSTT2B, WDR26, GTF3C4, CDK12,
EIF5B, GLRX3, ACTR3, NOTCH2NLA, PLK4, GALP, RBM33, MICOS10, RNF8, YTHDC1, HSF1, NCOA5, SYT1, PRCC, HJURP, H2AC12, BTF3, RSAD1, BRAF, ACD, RARS2, MAEA, COQ2, THAP12, BRD8,
SDC1, CHTF8, KANSL1, FAF2, BCCIP, FNTA, ZNG1C, AATF, MRPS7, CCNL1, PPP1R15B, RIC1, NDC1, NDUFB10, TFB2M, STON1-GTF2A1L, COQ4, H2BC14, MRPL45, KIF20B, CEP85, MCRS1, NDUFB6, PTCD3, MRPL14,
NEMF, ZFP90, NUP35, SETD2, CERS2, PRODH, PNO1, ZNF236, PGPEP1, KMT5A, OR4N2, STN1, TAF1B, TFRC, LRPPRC, BCAS2, MRPS11, HLA-C, JMJD6, COG8, FKBP3, INTS13, NDUFA6, DDX46, AARS2,
MIOS, NUCLEOLIN, KNL1, ATF4, OR2A4, USP37, YBX1, SNRNP48, ZFR, NDUFS1, MRPS27, ELOA3BP, ARHGEF7, ORC4, MAPRE1, PPIL1, ZNHIT6, NSMCE4A, CENPA, ZNF217, PRKAR1A, MRPL34, EIF5A, CAP1, POP7,
PABIR1, CLASRP, OXA1L, CEP131, GAR1, CXCL14, RAC3, WWTR1, MRPL18, NDUFA11, MRPL54, OR5K2, TADA3, DBF4, BUB1, TFAM, CDK6, EARS2, LRRC37B, OSTC, BUD13, NUDCD3, OTOP1, PIK3R4, UROD,
MRPL35, RPP38, URM1, TAF1A, EPC2, DDX19B, 729574, DNTTIP2, ZNF442, VPS37A, ISG20L2, LAMTOR1, FNBP4, PGD, MRPS5, VEZT, ARMC5, ARPC2, CD2BP2, KIF22, ZBTB7A, OIP5, ZFP69B, CASC3, DDA1,
KIF27, NDUFS3, ATRIP, WSCD2, TBC1D3B, OR2M3, ZMYND8, RPF1, UNC45A, H2BC18, ITGB7, DEK, USP39, PDCD6, ERCC3, LCE1E, DR1, FANCF, ORC3, PPIA, NELFE, DHX38, GPATCH1, RPL13A, NDUFS8,
BCAR1, MAP2K7, VPS39, RFC4, ZNF335, KIF20A, CHGA, MIPEP, NELFCD, RNF168, OR1D2, KRT10, ZRANB2, NOL7, CKAP2, ZWINT, PDCD6IP, OR11H1, RAD1, METTL1, TRIT1, RAB6A, NUCB1, LENG1, NDE1,
ABT1, GGNBP2, HMGA1, OR1E2, SPTLC1, MRPL36, POP4, MARCKS, FRG2, BET1, FAM229A, MATR3, COX6C, ADSL, SAMM50, TADA2B, GCN1, DPH5, DERL2, C1orf74, MRPS31, HSD17B12, MST1, MANF, POT1,
NFKBIE, ACACA, MRPL49, HEMK2, DDX5, EXOC1, BPTF, SLC25A10, TRAPPC13, MRPS14, CBLL1, DNAJC11, SCD, POMP, HNRNPR, LARP1, DIDO1, KLF6, TPRKB, GET1, PARS2, GEMIN7, AURKAIP1, BLTP2, MRPL13,
NPIPA5, ZNF622, SYT15, OR4F4, PALB2, OR2A1, ODR4, GTF2H3, MYO9B, KDM2A, MYL6, DDN, GRSF1, TROAP, PDCL, UQCRB, OSBP, SLBP, UBA6, RSU1, CBX1, FBXO7, CSDE1, MRPL37, PPP6R3,
RICTOR, SETDB1, BTF3L4, TVP23C, ZEB1, NUMA1, MTRNR2L8, MRPS6, ZNG1E, TOR2A, METTL23, CIT, CCDC137, TADA1, ZC3H13, CMIP, POU5F1B, SARNP, CYCS, ARHGAP11B, CXXC1, NMT1, FUBP1, RPE, RFC1,
SLC38A2, MAGOH, POGZ, ZNF763, USP19, ERVW-1, ARID1A, WASHC4, SLC39A5, SMG7, DOHH, ATXN10, TTF2, PFDN4, POC1A, VARS2, RPL35A, VPS4A, FAM133B, FOXD4L6, MYO1H, SPNS1, UQCRC1, CORO7-PAM16, TAF4,
MRPL28, CDCA3, TBX3, PPY, IFITM2, MYADM, EIF1, SAP130, MRE11, UCHL5, CHD1, GTF3C3, SP2, GLMN, QRICH1, WDR83, ATP6V0D1, INO80B, POTEH, KRTAP9-4, KLHL11, MRPS35, COA6, TIGD1, CEBPB,
SPAG9, TUBA1A, PRDM10, GTF2F1, ZNF317, SLC44A3, ATP5PB, XYLT2, EMC7, MARK2, TMEM82, MRPS22, NSRP1, SRSF6, UQCRFS1, YTHDF2, GFM1, BECN1, AP3B1, OVCA2, EDC4, EGLN1, TFPT, PPIH, PDGFRA,
IGSF5, CARS2, KRTCAP2, SGPP1, AP2M1, CAND1, PRP4K, OLFML3, DPH1, DYNLL1, CENPS, COG6, TMX2, PABPN1L, NIPBL, RNH1, ELAVL1, LSP1, SDHC, ZBTB39, PYURF, ERAL1, ATG9A, INHBE, ATP13A1,
FDPS, LPA, GON4L, NDUFB2, TWF1, MRPL2, RC3H1, CHTF18, VPS72, CDC25B, DOLPP1, TEFM, CCS, FOXM1, H3-3A, BOLA2, MAPKAP1, UBE2J2, PHF12, SLC25A26, EMC4, OR2T33, RMI2, ESPN, IFT70A,
PPME1, MARCHF9, RITA1, STUB1, UQCRQ, NPB, WDR59, EIF4E2, OR2T29, DPM3, KRTAP4-2, SLC39A6, LCE3A, TEAD1, TEAD3, INS, DDX39B, C1QBP, NOS1AP, DMRTA2, ATG4B, CWC25, NDUFB7, STIMATE-MUSTN1, ETFB,
KIFC2, VPS16, DDX1, ARID3A, OST4, EXOC7, WDTC1, NDUFA5, SEC61B, OR6F1, GABPA, WASHC3, PPHLN1, NDUFS7, MRPL50, MGAT1, LARP4, STAT5A, EPS8L3, PLEKHG3, HMGB1, E2F6, USP10, DNMT1, OVGP1,
CSH2, UTP6, COPS9, NBPF15, DCTN1, COP1, BIRC2, LIN7C, NPM1, ACTR1B, GOLGA8K, POU3F3, PSRC1, ARMC6, H3C11, ELOC, PDK2, ZNF687, DPM2, MRPS9, CRK, PPA2, EPC1, MINDY2, UNC50,
PDE12, MRPL44, ARF6, UBE4B, SIGLEC14, CACNB3, CTC1, EAPP, KIFC1, SUPT20H, DAP3, ZNF143, CHD8, OR10Z1, NFKB2, ANKRD36, STARD7, COX11, RB1CC1, LSM12, PPAN-P2RY11, SPRR2G, FARS2, COA7, ST3GAL1,
HNRNPA2B1, CTBP2, ACO2, SZRD1, MZT2A, LOC7795, TSSK3, PRORP, OR1J4, ASF1B, SDHD, DET1, TCERG1, ZNF692, STK11, ZKSCAN5, PNISR, ADAM11, ARL4D, RAD52, ZNF468, RGPD2, POLRMT, CIROZ, MORN1,
RAB21, UBE2O, TRAF6, SEMA4C, SET, BTBD9, RHEB, TBC1D28, H2AX, PSAT1, PTAR1, TMSB10, COX5A, GPR61, FRG1, ANKRD49, DROSHA, LURAP1L, MRPS25, METTL17, ABHD11, LTB4R2, OR2T5, HUS1, TIMCC,
VDAC1, PIK3CD, POLE4, SLC9B1

Cells: RPMI-7951 (Melanoma Cell Line)
Setup: Timecourse, 21 Days
Phenotype: cell proliferation
